# IMPDH1

Organism: Homo sapiens
Source: Harmonizome dataset CM4AI KOLF21J CRISPRi Gene Perturbation Atlas
Set type: gene perturbation
Association: gene-gene perturbation associations by differential expression of gene A following perturbation of gene B
Measurement: gene expression by RNA-seq

IMP (inosine 5'-monophosphate) dehydrogenase 1. The protein encoded by this gene acts as a homotetramer to regulate cell growth. The encoded protein is an enzyme that catalyzes the synthesis of xanthine monophosphate (XMP) from inosine-5'-monophosphate (IMP). This is the rate-limiting step in the de novo synthesis of guanine nucleotides. Defects in this gene are a cause of retinitis pigmentosa type 10 (RP10). Several transcript variants encoding different isoforms have been found for this gene. [provided by RefSeq, Dec 2008] (NCBI Entrez Gene Database, 3614)

Increased expression (223):
RHOXF2 KNG1 CD14 PLIN1 TEX13B MAGEA1 UGT1A1 GPR151 RRAD UMOD OR2J3 RXFP3 GPR52 PCDHA3 RLBP1 FPR1 P2RY6 SMOC2 FER1L6 INHBC SPOCK2 UCN COLEC10 NRBF2 PAX9
NFAM1 TTLL9 LGI1 SHE CRYGD MMP20 PRDM14 RSPH1 RPEL1 RAD50 PRR29 MOGAT3 SLCO1B1 RSPO1 SCNN1G SLC30A2 SLC30A4 SHCBP1L GPR25 FGFR1 ADAMTSL4 SFTPB MS4A18 KCNU1 SCPPPQ1
HAO2 PTH1R ZAR1 FMO1 PKD2L1 TAF9B MUSTN1 APOBEC3A MYZAP CSGALNACT1 ELFN2 CES4A OR9H1 LY6S SPMAP2 SPEGNB RPS21-DT H4C14 AKR1C8 GARIN1A TOMM70 IRAG2 DOK2 LY6H SOAT2
SLC12A3 GZMM TLR7 IL6 C1orf162 NPIPB9 MSX1 CD79A OLAH OR7C1 CDSN S100G MOV10L1 BEST3 TMEM119 LRRC73 LRRC70 TAS1R1 C9 PLD4 SAA1 GSC IRF8 SHOX OR56A3
TNN SERPINB11 CLRN1 RNASE11 SLC52A1 CLEC4G TRIM50 RANBP3L CH25H PRKD3 MAPK11 SMYD1 PHOSPHO1 HS3ST6 ALAS2 APOD GP1BB LRRC43 GAGE10 DRD2 C2CD4A CRHBP IP6K3 BCL2L15 RGS8
DCT IGIP LAMB4 GJC2 CFI PDCD1LG2 RBM24 BAHCC1 CCDC154 MUC17 OR2F1 IL19 SAMD7 UTS2B CTXN3 LY96 ART4 FAM25G OR4M2 TRPM5 PSD2 DAW1 CCDC166 ABRA SNTN
PLA2G1B BCAS1 CD8B POFUT2 GPRC5D CD109 FGF17 KRTAP13-4 ERAP2 ANGPTL3 SOST CHRM4 TRAF6 IRF2BPL TCN1 ADRA1B MEIG1 ADGRF1 ZNF264 SLC22A13 FMN1 RASGEF1B BOLL SMARCB1 GTF2IRD1
SFXN5 CXADR CFD CRLF2 SLC13A5 KNDC1 PDE1B SLCO2A1 ABCE1 CEP85L AKR7A3 GUCY2D MAP7 POU6F1 FOXN3 KATNIP MRPS14 MINAR2 NUBP1 SLC5A9 ZNF763 TNK1 SHMT2 SLC4A11 HAS3
RNF130 C1orf52 CD44 SH3BP5L CKLF ZMIZ1 NPM3 DIS3L PABPC1L ERAP1 DNAJC11 OSBPL6 DTX1 EPN2 ERCC4 C1orf159 PPP2R2B MUC12 AURKAIP1 ARSL TIMP2 GAB1 ZFP91

Decreased expression (99):
ERICH6, RRM2B, MTIF3, CXCR4, TACC3, RGPD6, SMKR1, SAMHD1, STX5, AURKB, ADAT3, RPS6KL1, RNASEL, SMIM31, PPP4C, MEIOC, ZNF605, TM4SF18, RAB36, RASL11A, ARF6, GABRA1, BTN3A3, WNT3A, PRR22,
CFAP157, OTOF, BCL11A, FAM90A1, ANO3, SLC16A8, ARMC12, ENPP6, ALPK2, DUSP15, C2CD4D, CTSF, TMEM31, CRYBB3, SPEF1, EVI2A, SULT2A1, HKDC1, ARG1, PCDHGB1, LRRC36, ADAM20, MEPE, SLCO1C1, CAPN1,
ANKRD10, TMEM177, PTPN3, ZNF337, ARHGDIG, PPP1R9B, MMP21, OPN3, GLDN, FBXO25, ACOX3, LHX6, ZNF597, SLC35B1, MCM5, ATRN, PSRC1, TNFRSF11B, BCO2, ANP32A, DENR, CXXC1, KLHL28, PLAAT1, NUP214,
MTA2, DRG2, MBTPS2, MORN2, SNRPA1, MFAP4, MRPL50, UBE2Q1, DNAJC7, TMEM250, EDC3, USP35, DDX24, KCNIP2, UNC5A, SEC14L1, ZNF805, TPM4, GNAI1, RPL34, RRP1B, ZNF845, RPS10, MLXIP
